BRD-K88510285_B675700.cdx_HCC515_6.0_h_0.04_um
Homo sapiens, Harmonizome dataset LINCS L1000 CMAP Signatures of Differentially Expressed Genes for Small Molecules

Set type: small molecule perturbation
Association: gene-small molecule associations by differential expression of gene following small molecule perturbation
Measurement: gene expression by L1000 assay

Increased expression (42):
RPS4Y1, HSPA8, HSPA1A, CHAC1, ASNS, NEFH, HMOX1, NRIP1, LTF, SLC7A11, TAC1, SOD2, HSPH1, NFKBIA, ATF3, HSPA5, HSP90AB1, STAM, SERPINH1, NRIP3, CEMIP, PRG2, HMGCS1, BAG3, PPP1R15A,
ESR1, HSPA6, CHORDC1, DNAJB1, DNAJB9, BHLHE41, USP14, MAFF, SV2C, SLC3A2, CHI3L1, HERPUD1, HLA-DQA1, DEFA4, 1060P11.3, DNAJA1, CLC

Decreased expression (53):
ANXA3, KRT8, MARCKSL1, NES, FHL1, IGFBP3, MGP, C7, C2CD5, SFRP1, TSPAN8, GRB14, HES1, CAV1, XIST, NBEA, AXL, RARRES1, TPM1, CTSC, RBPMS, TLE1, EFEMP1, IFITM1, ST6GAL1,
NFIB, PXDN, SPARC, CCND1, PLAAT3, SOX4, LAMB1, ALDH9A1, PEG10, CEBPD, TLCD3A, TGFBR2, LAMC1, PRKCB, TPM2, GSTM3, KRT18, IFITM3, SRPX, PTGIS, SYNM, PCGF2, TIMP1, ALDH1A3, DUSP6,
EPCAM, ERLIN1, ASPH
